Gene list: Diphenhydramine_NCI-H23
Species: Homo sapiens
Database: Harmonizome dataset Tahoe Therapeutics Tahoe 100M Perturbation Atlas
Description: Diphenhydramine perturbation in NCI-H23 cell line (Tahoe Therapeutics)
Set type: drug perturbation
Association: gene-drug perturbation associations by differential expression of gene following drug perturbation
Measurement: gene expression by RNA-seq

Increased expression (100):
AKAP12, HSP90AB1, ERRFI1, EEF2, PCBP2, TPM3, KTN1, NPM1, HSP90AA1, CSDE1, CCNL1, TPI1, SRRM2, DNAJC5, HNRNPA1, BNIP3L, MYH9, SET, TLN1, BRD2, FTH1, HSPA9, ANKRD36, PNN, RPS3,
MACF1, RAD51B, RPL3, YBX1, RPS2, POTEF, HDGF, TOP2A, POLR2B, MKI67, EEF1A1, SRRM1, SNRNP200, ITPR2, WDR43, MSN, HSPD1, LUC7L3, SLC2A3, ADAR, EIF4B, CEP192, PRRC2C, UAP1, ACTR3,
CSNK1A1, CCDC200, HSPA8, ENO1, KDM2A, RPS12, SFTPA2, SSRP1, ANP32E, DDX39B, CHD1L, NAMPT, SF3B1, COPA, BCLAF1, PDIA6, RBM25, EIF5B, GOLGA4, SPTBN1, RNASE1, NUP58, PTMS, PRPF40A, SPAG5,
ANKRD36B, PSMA5, KRT18, RPL37A, GIGYF2, DDIT4, FLNA, ACTN1, FMNL2, TMBIM6, NOLC1, ZFP36L1, UBA6, SYNCRIP, HNRNPM, DHX15, RPS18, PRELID2, CCT7, SFPQ, DCAF8, EIF4G1, MSH6, INTS13, PPP1R15A

Decreased expression (100):
- GAPDH (glyceraldehyde-3-phosphate dehydrogenase)
- TFPI2 (tissue factor pathway inhibitor 2)
- TXNRD1 (thioredoxin reductase 1)
- HSPA5 (heat shock protein family A (Hsp70) member 5)
- IGF1R (insulin like growth factor 1 receptor)
- ACTG1 (actin gamma 1)
- RPS21 (ribosomal protein S21)
- OSMR (oncostatin M receptor)
- TPT1 (tumor protein, translationally-controlled 1)
- GNAS (GNAS complex locus)
- NFE2L2 (NFE2 like bZIP transcription factor 2)
- TAS2R14 (taste 2 receptor member 14)
- STAT1 (signal transducer and activator of transcription 1)
- ZFAND3 (zinc finger AN1-type containing 3)
- NCOA7 (nuclear receptor coactivator 7)
- NF1 (neurofibromin 1)
- RPLP0 (ribosomal protein lateral stalk subunit P0)
- EIF4G3 (eukaryotic translation initiation factor 4 gamma 3)
- YBX3 (Y-box binding protein 3)
- DNAH14 (dynein axonemal heavy chain 14)
- GNB1 (G protein subunit beta 1)
- AHNAK (AHNAK nucleoprotein)
- RPL38 (ribosomal protein L38)
- ARFGEF2 (ARF guanine nucleotide exchange factor 2)
- SMURF2 (SMAD specific E3 ubiquitin protein ligase 2)
- FBXO11 (F-box protein 11)
- CCND2 (cyclin D2)
- RPS15 (ribosomal protein S15)
- ATP11A (ATPase phospholipid transporting 11A)
- ZNFX1 (zinc finger NFX1-type containing 1)
- TM4SF1 (transmembrane 4 L six family member 1)
- IGF2BP3 (insulin like growth factor 2 mRNA binding protein 3)
- RPL34 (ribosomal protein L34)
- CRK (CRK proto-oncogene, adaptor protein)
- NUFIP2 (nuclear FMR1 interacting protein 2)
- NABP1 (nucleic acid binding protein 1)
- RPS24 (ribosomal protein S24)
- FUS (FUS DNA/RNA binding protein)
- HNRNPK (heterogeneous nuclear ribonucleoprotein K)
- TUBB (tubulin beta class I)
- TMSB10 (thymosin beta 10)
- ZBTB20 (zinc finger and BTB domain containing 20)
- SLC38A2 (solute carrier family 38 member 2)
- KPNB1 (karyopherin subunit beta 1)
- TRIO (trio Rho guanine nucleotide exchange factor)
- BSG (basigin (Ok blood group))
- COPB2 (coat protein complex I subunit beta 2)
- VDAC1 (voltage dependent anion channel 1)
- MAP3K2 (mitogen-activated protein kinase kinase kinase 2)
- RAB1A (RAB1A, member RAS oncogene family)
- RIMS2 (regulating synaptic membrane exocytosis 2)
- ZNF217 (zinc finger protein 217)
- CCND1 (cyclin D1)
- ATF6 (activating transcription factor 6)
- IMMP2L (inner mitochondrial membrane peptidase subunit 2)
- TAOK1 (TAO kinase 1)
- PARP14 (poly(ADP-ribose) polymerase family member 14)
- RPS29 (ribosomal protein S29)
- PNPT1 (polyribonucleotide nucleotidyltransferase 1)
- CAVIN1 (caveolae associated protein 1)
- KDM4B (lysine demethylase 4B)
- CDK13 (cyclin dependent kinase 13)
- PLSCR1 (phospholipid scramblase 1)
- LOC112694756 (uncharaterized LOC112694756)
- BZW1 (basic leucine zipper and W2 domains 1)
- KPNA4 (karyopherin subunit alpha 4)
- RPL6 (ribosomal protein L6)
- ACTR2 (actin related protein 2)
- CDK12 (cyclin dependent kinase 12)
- DST (dystonin)
- AGAP1 (ArfGAP with GTPase domain, ankyrin repeat and PH domain 1)
- TMEM263 (transmembrane protein 263)
- IER3 (immediate early response 3)
- ATG7 (autophagy related 7)
- CMSS1 (cms1 ribosomal small subunit homolog)
- HDLBP (high density lipoprotein binding protein)
- DDX5 (DEAD-box helicase 5)
- RPL8 (ribosomal protein L8)
- GPHN (gephyrin)
- DOCK3 (dedicator of cytokinesis 3)
- RPLP1 (ribosomal protein lateral stalk subunit P1)
- MYL12B (myosin light chain 12B)
- TRPC4AP (transient receptor potential cation channel subfamily C member 4 associated protein)
- POLR2A (RNA polymerase II subunit A)
- MBD5 (methyl-CpG binding domain protein 5)
- TRIM56 (tripartite motif containing 56)
- NFAT5 (nuclear factor of activated T cells 5)
- E2F3 (E2F transcription factor 3)
- IFIH1 (interferon induced with helicase C domain 1)
- TLK1 (tousled like kinase 1)
- STAU1 (staufen double-stranded RNA binding protein 1)
- MAP4 (microtubule associated protein 4)
- RPL32 (ribosomal protein L32)
- UBE2V1 (ubiquitin conjugating enzyme E2 V1)
- GLO1 (glyoxalase I)
- SMYD3 (SET and MYND domain containing 3)
- ZFR (zinc finger RNA binding protein)
- PLEKHB2 (pleckstrin homology domain containing B2)
- ENOSF1 (enolase superfamily member 1)
- ZXDC (ZXD family zinc finger C)
